CID-2745687
Homo sapiens, Enrichr library Proteomics Drug Atlas 2023

Set type: proteins whose abundance changes after treatment with a compound
Resource: https://www.nature.com/articles/s41587-022-01539-0

Up-regulated or higher (147):
TRAK2, EVI5L, RLIM, CRCP, ELFN1, HHEX, HEXIM2, PTPN18, XYLT2, DNAJC14, PRKRIP1, SMAD1, PJA1, DUS4L, UTP14C, GNB5, BMPR1A, IFT52, PRELID3B, RBPJL, KLHDC3, BTG3, TTC7A, ZNF367, TSPYL2,
LIPE, MUS81, MYORG, RTN4R, PHLPP1, PIAS3, KPTN, ZFAND3, ELOF1, FBF1, TEPSIN, ZC3H12C, FAM185A, GPRC5B, SLC25A28, PARPBP, RPL37, TRMO, NPRL2, PEA15, PROSER3, VDR, ABCA13, GALNT10, ARHGEF4,
DCLRE1A, TSPOAP1, PALB2, BRD3, IFFO2, ZMAT3, PRKAA2, VCF1, INO80D, NRIP1, SIPA1L2, TOB2, SETDB2, ZNF551, SREBF1, IQCB1, RFX7, DEGS1, MAP3K11, SHC4, ABHD3, SETD5, CYP24A1, ENO1, ZXDC,
CCDC18, ABHD2, ADCY10, KMT2B, IQCJ-SCHIP1, RASSF3, CDC25A, CERS4, CUTA, RELCH, ZBTB45, TIMM10B, MAP3K3, SPATA2, NR2C1, DGKH, TIAM1, AGRN, ATF6B, CNTROB, ZFHX2, SNX19, RNFT2, UVRAG, SEMA3A,
NR1D2, FAM89A, RPS28, PJA2, SNX21, ZNF92, ZNF197, SPIN2B, ZNF430, USP19, TTLL4, TMEM41B, PITX1, TRMT2B, PPM1L, NLRX1, CPN1, BTBD7, ALOXE3, MIB2, MINDY2, LDB1, ALK, THEMIS2, CYB5D2,
BRD7, ZCCHC14, FAU, HYLS1, IQCE, SP140, GCNT1, SLC31A1, MARCHF7, CCAR2, COQ10B, ETV5, ACD, IFNGR1, TNFRSF12A, GREB1, ANP32E, TRIB1, MTRF1, TRAIP, CYBA, PTTG1IP

Down-regulated or lower (148):
- ADAM22 (ADAM metallopeptidase domain 22)
- ADGRF1 (adhesion G protein-coupled receptor F1)
- ADIRF (adipogenesis regulatory factor)
- ADM (adrenomedullin)
- AGAP1 (ArfGAP with GTPase domain, ankyrin repeat and PH domain 1)
- ALDH1A1 (aldehyde dehydrogenase 1 family member A1)
- ALDH1A3 (aldehyde dehydrogenase 1 family member A3)
- APOL2 (apolipoprotein L2)
- ARAP2 (ArfGAP with RhoGAP domain, ankyrin repeat and PH domain 2)
- ARG2 (arginase 2)
- ATXN3 (ataxin 3)
- AZGP1 (alpha-2-glycoprotein 1, zinc-binding)
- B3GNT3 (UDP-GlcNAc:betaGal beta-1,3-N-acetylglucosaminyltransferase 3)
- BBS1 (Bardet-Biedl syndrome 1)
- BBS2 (Bardet-Biedl syndrome 2)
- C1QTNF3 (C1q and TNF related 3)
- C2CD2 (C2 calcium dependent domain containing 2)
- CACNA2D2 (calcium voltage-gated channel auxiliary subunit alpha2delta 2)
- CCDC110 (coiled-coil domain containing 110)
- CCDC158 (coiled-coil domain containing 158)
- CCDC28A (coiled-coil domain containing 28A)
- CCDC90B (coiled-coil domain containing 90B)
- CCPG1 (cell cycle progression 1)
- CDON (cell adhesion associated, oncogene regulated)
- CFAP36 (cilia and flagella associated protein 36)
- CHCHD4 (coiled-coil-helix-coiled-coil-helix domain containing 4)
- CLN8 (CLN8 transmembrane ER and ERGIC protein)
- CNST (consortin, connexin sorting protein)
- CRIM1 (cysteine rich transmembrane BMP regulator 1)
- DALRD3 (DALR anticodon binding domain containing 3)
- DNAJB2 (DnaJ heat shock protein family (Hsp40) member B2)
- DOCK4 (dedicator of cytokinesis 4)
- DPY30 (dpy-30 histone methyltransferase complex regulatory subunit)
- EFCAB14 (EF-hand calcium binding domain 14)
- ERBB3 (erb-b2 receptor tyrosine kinase 3)
- EXTL2 (exostosin like glycosyltransferase 2)
- FADS1 (fatty acid desaturase 1)
- FBXL3 (F-box and leucine rich repeat protein 3)
- FBXO42 (F-box protein 42)
- FDFT1 (farnesyl-diphosphate farnesyltransferase 1)
- FITM2 (fat storage inducing transmembrane protein 2)
- FKBP14 (FKBP prolyl isomerase 14)
- FNIP1 (folliculin interacting protein 1)
- GALNT5 (polypeptide N-acetylgalactosaminyltransferase 5)
- GHITM (growth hormone inducible transmembrane protein)
- GRTP1 (growth hormone regulated TBC protein 1)
- HEXD (hexosaminidase D)
- HGFAC (HGF activator)
- HSH2D (hematopoietic SH2 domain containing)
- IGFBP5 (insulin like growth factor binding protein 5)
- KCNAB2 (potassium voltage-gated channel subfamily A regulatory beta subunit 2)
- KDELR1 (KDEL endoplasmic reticulum protein retention receptor 1)
- KIAA0753 (KIAA0753)
- KMT2C (lysine methyltransferase 2C)
- MALRD1 (MAM and LDL receptor class A domain containing 1)
- MAP2K5 (mitogen-activated protein kinase kinase 5)
- MED31 (mediator complex subunit 31)
- MED4 (mediator complex subunit 4)
- MIEF1 (mitochondrial elongation factor 1)
- MMP14 (matrix metallopeptidase 14)
- MPHOSPH9 (M-phase phosphoprotein 9)
- MPV17 (mitochondrial inner membrane protein MPV17)
- MSMO1 (methylsterol monooxygenase 1)
- MSRB2 (methionine sulfoxide reductase B2)
- MYBL1 (MYB proto-oncogene like 1)
- MYNN (myoneurin)
- NDRG1 (N-myc downstream regulated 1)
- NDUFAB1 (NADH:ubiquinone oxidoreductase subunit AB1)
- NFKBIL1 (NFKB inhibitor like 1)
- NNT (nicotinamide nucleotide transhydrogenase)
- NOL3 (nucleolar protein 3)
- NRM (nurim)
- OSCP1 (organic solute carrier partner 1)
- PAQR7 (progestin and adipoQ receptor family member 7)
- PCBD1 (pterin-4 alpha-carbinolamine dehydratase 1)
- PCBD2 (pterin-4 alpha-carbinolamine dehydratase 2)
- PCSK9 (proprotein convertase subtilisin/kexin type 9)
- PDGFA (platelet derived growth factor subunit A)
- PHLDA3 (pleckstrin homology like domain family A member 3)
- PIK3AP1 (phosphoinositide-3-kinase adaptor protein 1)
- PLCD1 (phospholipase C delta 1)
- PLD6 (phospholipase D family member 6)
- PLEKHA8 (pleckstrin homology domain containing A8)
- PLSCR3 (phospholipid scramblase 3)
- PMF1 (polyamine modulated factor 1)
- PNPO (pyridoxamine 5'-phosphate oxidase)
- POLH (DNA polymerase eta)
- PPCDC (phosphopantothenoylcysteine decarboxylase)
- PPM1H (protein phosphatase, Mg2+/Mn2+ dependent 1H)
- PPP1R14B (protein phosphatase 1 regulatory inhibitor subunit 14B)
- PSMB9 (proteasome 20S subunit beta 9)
- RAB27B (RAB27B, member RAS oncogene family)
- RAC3 (Rac family small GTPase 3)
- RNF141 (ring finger protein 141)
- RNF4 (ring finger protein 4)
- SDHAF4 (succinate dehydrogenase complex assembly factor 4)
- SELENOI (selenoprotein I)
- SELENOK (selenoprotein K)
- SGSH (N-sulfoglucosamine sulfohydrolase)
- SLC19A2 (solute carrier family 19 member 2)
- SLC35A3 (solute carrier family 35 member A3)
- SLC35C1 (solute carrier family 35 member C1)
- SLC41A3 (solute carrier family 41 member 3)
- SLC43A2 (solute carrier family 43 member 2)
- SLC44A2 (solute carrier family 44 member 2 (CTL2 blood group))
- SLC4A11 (solute carrier family 4 member 11)
- SLC61A1 (solute carrier family 61 member 1)
- SMARCC2 (SWI/SNF related BAF chromatin remodeling complex subunit C2)
- SMCR8 (SMCR8-C9orf72 complex subunit)
- SNAPIN (SNAP associated protein)
- ST3GAL4 (ST3 beta-galactoside alpha-2,3-sialyltransferase 4)
- STK36 (serine/threonine kinase 36)
- STMN2 (stathmin 2)
- SYBU (syntabulin)
- SYNJ1 (synaptojanin 1)
- TACSTD2 (tumor associated calcium signal transducer 2)
- TAF10 (TATA-box binding protein associated factor 10)
- TANK (TRAF family member associated NFKB activator)
- TATDN2 (TatD DNase domain containing 2)
- TBX3 (T-box transcription factor 3)
- TCIRG1 (T cell immune regulator 1, ATPase H+ transporting V0 subunit a3)
- TCP11L1 (t-complex 11 like 1)
- TEC (tec protein tyrosine kinase)
- TFAP2A (transcription factor AP-2 alpha)
- TFPT (TCF3 fusion partner)
- THBS1 (thrombospondin 1)
- TJAP1 (tight junction associated protein 1)
- TLE5 (TLE family member 5, transcriptional modulator)
- TM7SF2 (transmembrane 7 superfamily member 2)
- TMCO4 (transmembrane and coiled-coil domains 4)
- TMEM14C (transmembrane protein 14C)
- TMEM179B (transmembrane protein 179B)
- TMEM208 (transmembrane protein 208)
- TMEM222 (transmembrane protein 222)
- TMEM263 (transmembrane protein 263)
- TNNC2 (troponin C2, fast skeletal type)
- TSC22D2 (TSC22 domain family member 2)
- TSPAN31 (tetraspanin 31)
- TSPAN5 (tetraspanin 5)
- TTC13 (tetratricopeptide repeat domain 13)
- UQCC2 (ubiquinol-cytochrome c reductase complex assembly factor 2)
- WSB1 (WD repeat and SOCS box containing 1)
- ZBED4 (zinc finger BED-type containing 4)
- ZFYVE28 (zinc finger FYVE-type containing 28)
- ZNF189 (zinc finger protein 189)
- ZNF564 (zinc finger protein 564)
- ZNF57 (zinc finger protein 57)
- ZNF845 (zinc finger protein 845)
